# Tsc1 KO mouse GSE55490 sample 1483

Organism: Mus musculus
Source: Enrichr library Gene Perturbations from GEO
Set type: genes differentially expressed after knockdown, knockout, mutation or overexpression of the named gene
Resource: http://www.ncbi.nlm.nih.gov/geo/

Up-regulated or higher (406):
Bub1 Dbp E2f8 Rcan2 Agl Ndufa9 Ppp2r2c Cdkn2d Lipa Appl2 Stard7 Spock1 Mrpl42 Klk1 Calcoco1 Ndufs7 Syn2 Dbi Pstk Mgst1 Cpped1 Ndufs8 Prune2 Castor2 Parp3
Anapc13 Samd9l C1s2 Tmt1a2 Gm4841 Slc25a35 Gm14403 Nnt Arg2 Icosl Lactb2 Ppt1 Polr2i Ndufb9 Bbln Nudcd2 Il6 Upp2 Akap6 Ripply3 Pcdhb9 Tent5a Mrpl34 Zfp931 Coro6
Bkgd Fam53b Ndufs5 Tmem182 Pnma8b Ttn Gpr50 Hmgn3 Mpv17l2 Vaultrc5 Lias S100a6 Acta1 Aldh3b1 Ly96 Sptssa Slc8b1 Tpm2 Best1 Aard Dnaaf5 Adora1 Get3 Hint3 Ttll1
Actn2 Gdpd3 Mxra7 Pla2g5 Nedd8 Or5m3b Eno3 Ndufs6 Olfml3 Rragc Dhrs3 AI987944 Serinc2 Sspn Galc Cox7a1 Fbxo32 Camk2b Mef2c Neil3 Tmem138 Ide Ryr3 Adss1 Blnk
Spon1 Rps27l Alg2 Borcs7 Ifi27 Shkbp1 A930018M24Rik Faim Proser3 Igkv5-43 Ptpre Klk1b21 Pkia Cuta Ndufb2 Slc66a3 Srl Fitm1 Ndufc2 Ndufc1 Rex1bd Clcn7 Kng2 Chrna1 Ces2c
Gm5424 Vgll2 Scrn1 Inf2 Ndufb8 Ccn5 Fktn Phyhd1 Plscr4 Atp2a1 Bet1 Cd55 Tcp11l1 Nsdhl Plin4 S100a4 Eef1akmt1 Myof Mb Tmem98 Trim63 Adh1 Tubg2 Trdn Chchd10
Trp63 Cdh2 Dhrs1 Pfdn6 Cisd1 Unc93b1 Cxcl10 Lbp Lmo2 Tifa Olfml1 Fam13a Smpx Mrps21 Lynx1 Jph2 Ccnh Pacc1 Hpse Ppargc1a Entpd2 Tom1 Hjv Bhlhe41 Washc5
Klhl31 Slco2b1 Neb Myl1 Zfp617 Myh8 Mfsd11 Mapt Tbc1d7 Ccdc90b Dnajc15 Cog1 Cenpk Fam20a Atp6v1g1 Bche Ccl11 Rarres1 Ndufab1 Necab1 Abcc9 Man1c1 Rida Gpnmb Sirt6
Ehd3 Atp6v1d Impact Nexn Nceh1 Glo1 Itgb1bp2 Nme5 Shisa6 Hacd4 Sesn3 Trim55 Ccdc141 Cfap68 Ppfibp2 Lmod2 Ciao2a Sesn1 Tmt1a3 Rapsn Pde9a Agtrap Cdkn1c Mcts1 Slc38a12
Washc3 Ca5b Cacng1 Tmem126a Ndufa1 Gatm Gadd45g Kdg4 Chrnd Xpa Idh1 Vps33b Lmod3 Tmem223 Popdc2 Gcsh Ckb Khdrbs3 Snx32 Gm10509 Phyh Arpp21 BC061237 Otud1 Tmem53
Mrps18c Myom2 Pigq Fkbp2 Aebp1 Myoz2 Micos10 Mybpc1 Mmut Tox3 Dpp7 Plgrkt Glrx2 Prxl2a Atp5mj Sf3b6 Ankzf1 Slc6a9 Fra10ac1 Steap3 Etfrf1 Armcx1 Ankrd1 Alg3 Mrpl36
Tst Zbtb26 Ublcp1 Cyp2c67 Rfng Setdb2 Sort1 Akr1c14 Pigh Plekha6 Sec11c Actc1 Sema3b Tpp1 Cstb Hmgcs1 Or5k1b Pigk Ppargc1b 2510009E07Rik Cox8b Mcee Ptgis Xdh Rrm2
Asb2 Ptgr2 Ank2 Zfp975 Hes6 Casq2 Gpam Fam171b Atp5mg Myl4 Sod3 Cpeb4 Ctns Smim11 Ptgds Camk1d Mpv17 Rai2 Klk1b24 BC023105 Klhl40 Myh3 Zfp943 Apobec2 Scd2
Nckap5 Klhl41 Chrng Pcdhb2 Gnpda2 Ifit2 Lrrn1 Tmem256 Inmt Coa8 Pik3r3 Nqo2 Lsm10 Pdk2 Glrx Renbp Gpr137b Ubl5 Oxct1 Gabra3 Dhtkd1 Thrsp Tlr4 Pon3 Slc9a9
Zbtb1 Ptcd2 Uap1l1 Trmt11 Kcnk2 Galnt16 Myh1 Coq8a Fam50a Rrad Gabrr2 Trappc2 Frrs1 Dtna Ccl7 Mypn Trp53inp2 Dock11 Synpo2l Enpp2 Rdh14 Ifit1 Nkain2 Ndufb4 Pgf
Myog G0s2 Fadd Frmd3 Mylk4 Pcolce2 Scn1b Prss23 Sgcg Akr1b1 Plbd2 Ostm1 Zfp983 Slc36a1 Spg21 Thbd Vamp7 Zfp418 Coxfa4 AA388235 Slc6a6 Asb13 Egln3 Smpd1 Mymk
Hsd11b1 Pm20d1 Ang Cfap97 Tnfaip2 Rnase1

Down-regulated or lower (194):
Eml4, Mir433, Tcim, Mir679, Iqgap2, Mir409, Garnl3, Pop4, G530011O06Rik, Rcl1, Tnfaip6, Tut1, Gm5779, Zdbf2, Igk-V1, Mir380, Serpinb2, D230041D01Rik, Chrdl2, Snord37, Mir329, Gm20865, Vmn1r100, Gm20854, AF357355,
Postn, Lyz2, Sts, Stk32b, Eif3k, Adck1, Igkv10-96, Tcp11l2, Meg3, Snrpb, Bpifb9a, Vmn1r2, Tgm2, Psmb4, Scn5a, Glis3, Tyrobp, Itpr2, Thsd4, Nrep, Cd53, Yars1, Mir382, Snord115, Gclm,
Duxbl1, Sorcs2, Mdk, Crlf1, Timp4, Rtl1, Suco, C1qtnf3, Slc7a1, Ssty2, Cd99, Mest, Ttyh1, Mir485, Tbx6, Angptl1, Mir376b, Upp1, Vmn1r148, Snora7a, AI607873, Mir495, Shc2, Mpeg1, Mir377,
Igf1, Mir297b, Igkv1-117, Mir412, Cxcl5, Cxcl14, Mir154, Ca4, B930095G15Rik, Cacna1d, Thy1, Nppc, C3ar1, Lmbr1l, Vcan, Col15a1, Ptprc, Kdm7a, Aloxe3, F830212C03Rik, Mast4, H2-Ab1, Kdelr3, Adamts9, Atp6v0d2,
Mir410, Cfap300, Mir376c, Gm20831, Serpina3b, Grik3, Ctss, Tfpi2, Mir541, H2-Aa, Egfl7, Ly6a, Mir323, Slc1a5, Adamts12, Pitpnc1, D130062J21Rik, Mir134, Il22b, Or5m11b, Ret, Depp1, Slc15a2, Col1a1, Mcam,
Tnfrsf21, Cldn5, Bdkrb1, Sh3pxd2b, Fkbp5, Nos1, Vmn1r-ps79, Krt76, Mir411, Chrm3, Il1b, Npy, Gm13570, Snora75, Dab2, Tmem254, Mir543, Zswim4, Rpsa, Il1rl2, Rian, Mir30a, Snora65, Aqp1, Slc22a3,
Cmss1, Ace, Frat1, C1qb, Mir341, Map3k6, Mir300, Plaur, Lox, Use1, Plac9, Lama3, Il4ra, Wfdc17, Sema3a, Mir136, Dapl1, Tas2r135, Cybb, Rcn3, Sox11, A4galt, Cd74, Mir15a, Trpc1,
Ms4a6c, Mir369, Spsb1, Lcp1, Chrna7, Bltp3b, Khnyn, Erfe, Pde3b, Vmn1r112, Adarb1, Gm20917, Ubtd2, Mrgpra9, Mir505, Angptl7, Dlk1, Vmn1r149, Gm20809

Study: GSE55490
